Pentoxifylline_NCI-H1573
Homo sapiens, Harmonizome dataset Tahoe Therapeutics Tahoe 100M Perturbation Atlas

Pentoxifylline perturbation in NCI-H1573 cell line (Tahoe Therapeutics)

Set type: drug perturbation
Association: gene-drug perturbation associations by differential expression of gene following drug perturbation
Measurement: gene expression by RNA-seq

Increased expression (100):
- UBC (ubiquitin C)
- ASPH (aspartate beta-hydroxylase)
- HSP90B1 (heat shock protein 90 beta family member 1)
- HSPA5 (heat shock protein family A (Hsp70) member 5)
- ENO1 (enolase 1)
- HDLBP (high density lipoprotein binding protein)
- CTNNA1 (catenin alpha 1)
- AHNAK (AHNAK nucleoprotein)
- CANX (calnexin)
- LOC112694756 (uncharaterized LOC112694756)
- RPS27A (ribosomal protein S27a)
- DSCAM (DS cell adhesion molecule)
- MYH9 (myosin heavy chain 9)
- H1-0 (H1.0 linker histone)
- DYNC1H1 (dynein cytoplasmic 1 heavy chain 1)
- SOD2 (superoxide dismutase 2)
- SPAG9 (sperm associated antigen 9)
- OGA (O-GlcNAcase)
- ZC3H11A (zinc finger CCCH-type containing 11A)
- LMO7 (LIM domain 7)
- PCBP2 (poly(rC) binding protein 2)
- PPP6R3 (protein phosphatase 6 regulatory subunit 3)
- HNRNPU (heterogeneous nuclear ribonucleoprotein U)
- USP9X (ubiquitin specific peptidase 9 X-linked)
- KDM3A (lysine demethylase 3A)
- GRAMD1B (GRAM domain containing 1B)
- HYOU1 (hypoxia up-regulated 1)
- HOOK2 (hook microtubule tethering protein 2)
- SMG1 (SMG1 nonsense mediated mRNA decay associated PI3K related kinase)
- NAMPT (nicotinamide phosphoribosyltransferase)
- LAMC2 (laminin subunit gamma 2)
- PTGS2 (prostaglandin-endoperoxide synthase 2)
- PLEC (plectin)
- CES1 (carboxylesterase 1)
- PPFIA1 (PPFI scaffold protein A1)
- SMAD3 (SMAD family member 3)
- PKM (pyruvate kinase M1/2)
- MACF1 (microtubule actin crosslinking factor 1)
- LAMB3 (laminin subunit beta 3)
- KANSL1 (KAT8 regulatory NSL complex subunit 1)
- TOP1 (DNA topoisomerase I)
- ZFC3H1 (zinc finger C3H1-type containing)
- CAMTA1 (calmodulin binding transcription activator 1)
- ARRDC3 (arrestin domain containing 3)
- GSK3B (glycogen synthase kinase 3 beta)
- PDIA4 (protein disulfide isomerase family A member 4)
- ANKRD10 (ankyrin repeat domain 10)
- HIVEP2 (HIVEP zinc finger 2)
- CTNND1 (catenin delta 1)
- HSPA8 (heat shock protein family A (Hsp70) member 8)
- DYRK1A (dual specificity tyrosine phosphorylation regulated kinase 1A)
- CSNK1A1 (casein kinase 1 alpha 1)
- NGLY1 (N-glycanase 1)
- GIGYF2 (GRB10 interacting GYF protein 2)
- YTHDC1 (YTH N6-methyladenosine RNA binding protein C1)
- FZR1 (fizzy and cell division cycle 20 related 1)
- UBR5 (ubiquitin protein ligase E3 component n-recognin 5)
- EGLN3 (egl-9 family hypoxia inducible factor 3)
- SFPQ (splicing factor proline and glutamine rich)
- HUWE1 (HECT, UBA and WWE domain containing E3 ubiquitin protein ligase 1)
- FAM13A (family with sequence similarity 13 member A)
- NPM1 (nucleophosmin 1)
- EEF2 (eukaryotic translation elongation factor 2)
- BRWD1 (bromodomain and WD repeat domain containing 1)
- EIF4B (eukaryotic translation initiation factor 4B)
- BCAR3 (BCAR3 adaptor protein, NSP family member)
- SEC31A (SEC31 homolog A, COPII component)
- PAPOLA (poly(A) polymerase alpha)
- SENP5 (SUMO specific peptidase 5)
- SPDYA (speedy/RINGO cell cycle regulator family member A)
- ARGLU1 (arginine and glutamate rich 1)
- NPTN (neuroplastin)
- DSPP (dentin sialophosphoprotein)
- ATP13A3 (ATPase 13A3)
- DNAJC3 (DnaJ heat shock protein family (Hsp40) member C3)
- HNRNPA2B1 (heterogeneous nuclear ribonucleoprotein A2/B1)
- KCMF1 (potassium channel modulatory factor 1)
- ANO6 (anoctamin 6)
- FHIP1A (FHF complex subunit HOOK interacting protein 1A)
- TXNRD1 (thioredoxin reductase 1)
- EIF4A2 (eukaryotic translation initiation factor 4A2)
- BIRC6 (baculoviral IAP repeat containing 6)
- EP300 (EP300 lysine acetyltransferase)
- DDX5 (DEAD-box helicase 5)
- PUM2 (pumilio RNA binding family member 2)
- SLTM (SAFB like transcription modulator)
- PDIA6 (protein disulfide isomerase family A member 6)
- USP34 (ubiquitin specific peptidase 34)
- MYOF (myoferlin)
- SRSF5 (serine and arginine rich splicing factor 5)
- ARHGEF12 (Rho guanine nucleotide exchange factor 12)
- SDC4 (syndecan 4)
- AGAP1 (ArfGAP with GTPase domain, ankyrin repeat and PH domain 1)
- CNOT1 (CCR4-NOT transcription complex subunit 1)
- ELL2 (elongation factor for RNA polymerase II 2)
- PPTC7 (protein phosphatase targeting COQ7)
- RPL4 (ribosomal protein L4)
- CPEB2 (cytoplasmic polyadenylation element binding protein 2)
- KLC1 (kinesin light chain 1)
- DNAJC5 (DnaJ heat shock protein family (Hsp40) member C5)

Decreased expression (100):
GAPDH, MT2A, ERO1A, NDRG1, TMSB10, RPL35A, FTL, RPLP1, RPS6, EGR1, RPS23, TPT1, CST3, RPLP0, EGFR, SLC25A37, CAV1, MT1X, EIF1, RPL11, RPL37A, B2M, CCNL1, RPS19, HSP90AA1,
BLZF1, S100A10, RPS8, SEC61G, RPS27, AREG, CDK2AP2, RPLP2, RPL12, S100A9, RPL19, RPS21, RPS25, RPL7, RPL36, MCTP1, RPS14, RPS29, RPL31, RPL34, S100A11, BTG1, STC1, S100P, ANKRD12,
ATF4, RPS24, VDAC1, SLC38A1, RPS15, RPL32, CPE, RPS16, GUK1, CXCL8, PITPNC1, PHLDA1, CIB1, VIM, CALM1, RAB7A, CCL20, RPL36A, COX4I1, CAV2, IGFBP3, RPL5, RPS10, IFI6, ID1,
UQCRB, RPL28, RPL17-C18orf32, FOSL1, ACTG1, RPL27, HLA-B, OSMR, RPL27A, RACK1, KMT2E, RPL35, RPL30, TSC22D2, SLC38A2, RPL9, ATP5MC2, PFN1, NFKBIZ, CD163L1, PABPC1, TMBIM6, IER3, EFNA5, ANKRD37
